Organism: Homo sapiens
Source: Harmonizome dataset LINCS L1000 CMAP Signatures of Differentially Expressed Genes for Small Molecules
Set type: small molecule perturbation
Association: gene-small molecule associations by differential expression of gene following small molecule perturbation
Measurement: gene expression by L1000 assay

Increased expression (32):
1060P11.3, ASCL1, BCL11A, CEP57, CHN1, COL9A2, CPA3, CXADR, EMP2, ENC1, ENSA, FBXL12, FOXG1, GRB7, H2AZ2, H2BC8, HSP90B1, HSPA1A, IDS, IGFBP2, MTSS1, NIBAN1, P4HA1, PBX3, SFTPA2,
SLC24A3, SQLE, TBX3, TMSB15A, UCP2, VEGFA, ZBTB18

Decreased expression (49):
ME1 BTBD3 ALDH1A1 NID2 EGR2 PRKAR2B LTF SLC4A4 PDZK1 NFE2L2 DLD AKR1B1 KYNU MTA1 TRIP6 LAMB1 DHRS2 CXCL14 PLAGL1 RHOB CAV1 FBN2 COG5 NRCAM GALNT12
ALDH4A1 CRISPLD2 AKAP12 PRUNE2 MSX1 NR2F1 BCL2A1 MTUS1 LRRC17 SLC22A5 RHOF RARRES1 PMPCB CXCL8 TGM2 COL5A1 FXYD2 FGF9 LGALS3BP MGAM CD69 PODXL AMD1 COL5A2

Gene set: BRD-K10143126_-666_MCF7_6.0_h_10.0_um
